CHAF1A
Homo sapiens, CM4AI KOLF21J CRISPRi Gene Perturbation Atlas, Harmonizome

Up-regulated genes (343):
ACKR3 ADAM8 ADAP1 ADAT3 ADM ANGPTL4 ANKMY2 ANPEP APOBEC3A AQP10 AQP8 ART4 ASB16 ASB18 ASPM ASPNAT ATF7 ATG9B ATP1B1 BCAN BCL3 BCORL1 BEST4 BICD1 BMP1
BTG4 C11orf87 C1orf53 C2CD2L C4orf51 C7orf25 CACNB3 CAMK2A CAPN1 CAPSL CARD18 CATSPER4 CCBE1 CCDC174 CD200R1 CDH26 CFAP276 CFAP99 CH25H CHADL CHP2 CHRFAM7A CHRNB4 CHST2 CIMIP5
CKAP2 CLBA1 CLCF1 CMKLR1 CMTM1 CNDP1 CNTN3 CNTNAP4 COL25A1 COL5A3 COL8A1 COPE CORIN CPED1 CR1L CRTAC1 CRYGB CRYZL2P-SEC16B CSRP2 CTSO CWC27 CYP27A1 CYP2C19 CYP3A43 CYP3A7
DAPK2 DCAF4L1 DCHS1 DCLK2 DCLK3 DDIT3 DDX4 DHRS2 DISP2 DLK2 DNAJC28 DPEP3 DPPA3 DPYS DQX1 DTX1 DXO DYDC1 EFEMP2 EFHB ELL3 ELMO3 EOLA1 EPHB3 EPSTI1
ERLIN1 ERLN ERVK3-1 ESX1 EVPL FAM131B FAM241A FBLN1 FBXO15 FOXP2 FRS3 FSTL5 FZD9 GALNT15 GCNT3 GHRL GJC2 GLP1R GNRH1 GOLGA8B GOLGA8K GPC6 GPLD1 GPR22 GPR37L1
GPR52 GPR87 GTF2A1L GUCY2D H2BC12 HARS1 HBEGF HCFC1R1 HES2 HGS HIPK4 HLA-G HRK HSD17B8 HSPB2 HTR2B IGFBP5 IL11RA IL12A IMMP1L IRX4 IRX5 ITIH2 IVNS1ABP JPH2
KCNK13 KCNK3 KCNQ4 KCNS1 KIF6 KLF9 KLHL1 KLRB1 KYNU LGALS3BP LGALS7B LIG3 LMO2 LRMDA LRRC3 LRRC47 LTB LTB4R LYPD5 LYRM7 MANSC4 MAPK15 MAPK8IP2 MCFD2 MEIG1
MEIOB MFAP4 MGAM2 MLH3 MLIP MPZL2 MS4A4E MSMP MUSTN1 MYLK3 MYOZ2 NACA2 NAT1 NAT2 NAV2 NFKBID NGEF NHLH2 NMNAT3 NOD2 NOP14 NOTCH4 NPIPA5 NPPA NRROS
NUTM2G NWD1 NXPH3 NXPH4 ODAPH OSCAR OTOF OTUD7A P2RY6 PACRG PAQR4 PAQR9 PARS2 PCDHA9 PCDHGC3 PGA5 PIGA PITPNM3 PKNOX2 PLA2G2C PLA2G4B PLAC8L1 PLCXD3 PLEKHA4 PM20D1
PMP22 POLR3C POMC PPWD1 PRDM12 PRH1-TAS2R14 PRICKLE3 PROKR1 PROM2 PRR15L PRR35 PRSS53 PSD PSD4 PSMA8 PTGR2 PTPN12 PTPRB PVRIG PXDNL RAC2 RALGAPA2 RASGRF1 RASSF4 REC114
RIN3 RIPOR1 RNF17 RNF19A RSPH1 S100G SAMD7 SBSPON SCIN SCN2A SEMA3B SERF1A SERPINB4 SERTAD1 SGMS2 SLA SLC12A3 SLC17A6 SLC25A31 SLC26A4 SLC31A1 SLC35D3 SLC4A1 SLC5A11 SLC5A7
SLC6A13 SLC6A20 SLCO2A1 SLITRK6 SMIM35 SOX30 SP6 SPAG6 SPATA46 SPMIP8 SPMIP9 SPOCD1 SRMS SRRM5 STARD6 STRIT1 STX19 SYPL2 TAGAP TBC1D26 TCF12 TCL1A TDRD9 TFAP2A THAP10
THEM5 TLCD2 TLE2 TLK2 TM4SF18 TMEM40 TMEM61 TMIE TMOD1 TMPRSS6 TMSB10 TNFRSF13B TNFRSF18 TNNI3K TPK1 TRIM38 TRPM2 TRPV3 TSPAN19 TTLL10 TTLL2 TULP2 TYR UBE2L5 UNC5D
UTS2R VEGFD VGF VMAC VPS13C VPS9D1 VSTM2A XK ZBTB42 ZBTB7B ZC3H13 ZCWPW1 ZEB2 ZIC4 ZNF492 ZNF98 ZNG1F ZSCAN22
